# Canagliflozin (hemihydrate)_hTERT-HPNE

Organism: Homo sapiens
Source: Harmonizome dataset Tahoe Therapeutics Tahoe 100M Perturbation Atlas
Set type: drug perturbation
Association: gene-drug perturbation associations by differential expression of gene following drug perturbation
Measurement: gene expression by RNA-seq

Canagliflozin (hemihydrate) perturbation in hTERT-HPNE cell line (Tahoe Therapeutics)

Increased expression (100):
VIM, STC1, HSP90B1, ARHGAP21, FAM13A, ADAMTS6, SPARC, ATP13A3, BNIP3L, PITPNC1, RABGEF1, DNER, JARID2, HERC4, PDIA3, HMGA2, HSPA5, MMP12, GOLGA4, P4HA1, KCNMA1, NGLY1, COL6A2, TTC3, HILPDA,
CEMIP, SRP54, UBA6, TMEM165, ARIH1, PDE4D, MCL1, APOLD1, HSP90AB1, TMF1, IGFBP7, FNDC3A, ASCC3, COG6, ZCCHC7, SIPA1L3, RBPJ, MORF4L2, PGM3, SGIP1, ADM, NPTX1, PDE8A, VMP1, COPB1,
TNPO1, STC2, FMNL2, MEIS1, TRPC4, FTH1, AFF3, TOP2A, ESYT2, CLINT1, RPS3, SOD2, HP1BP3, GFPT1, RASA2, HMGB2, KMT2C, HIVEP2, CDC27, PICALM, HLA-E, SIPA1L1, COL5A3, MSI2, GPBP1,
TMEM39A, BZW1, DSCAM, COPA, ASAP1, FGFR1, P4HB, KDM4C, TNFAIP3, ACBD3, NPAS2, MON2, SLC5A3, ARL6IP1, SUCO, PTPRK, FNDC3B, MXI1, USP34, GPATCH2L, NFE2L1, RNMT, AKAP9, ANKIB1, SYNCRIP

Decreased expression (100):
GAPDH, COL6A3, FN1, SERPINE1, EMP1, MT2A, ADGRB3, NALF1, ACTG1, AHNAK, CD44, TMSB10, MMP1, MAP4K4, ASPH, COL1A1, INHBA, AKAP12, NDRG1, SEPTIN11, LOC112694756, GLIS3, EXT1, DCBLD2, RPS19,
COL1A2, FTL, ABI3BP, RAI14, MED13L, RPL35A, IER3, LDHA, EIF1, HLA-B, TFPI, LOXL2, FRMD4A, COL6A1, PDE3A, RUNX1, EPAS1, ANXA2, TIMP1, MARCKS, PRKG1, PKM, HIF1A, B2M, SMAD3,
NAV1, POTEF, TGFBI, LAMC1, EIF4A1, MYO10, DDX5, MAP1B, CCND1, ARHGAP24, ATP5F1B, CD59, ITGA2, CTSB, RPL19, PGK1, FRMD6, LPP, FBN1, FER, IL6, DKK3, VCAN, ANO6, CALU,
UBC, MDM2, PABPC1, DIAPH2, RPL23, IFIH1, COL3A1, MTPN, ZEB1, CALD1, CCL5, HNRNPH1, HSP90AA1, CRIM1, TUBB, SAMD4A, TEAD1, PEAK1, RPL8, GNAQ, MYOF, S100A10, EGFR, OXR1, IFIT2
